FGFR2 knockdown 96h HEPG2
Homo sapiens, Enrichr library L1000 Kinase and GPCR Perturbations

Set type: genes differentially expressed after knockdown, knockout, mutation or overexpression of the named gene
Resource: https://clue.io/

Up-regulated or higher (300):
IDUA, LY6G6E, GPR50, GPR137, MCF2, CRYBA4, AKAP4, GPR45, PLSCR2, BMP3, TCL6, PHIP, RCVRN, LHCGR, LOC100508797, LYRM9, ZNF343, KRTAP9-9, OR7E19P, NMUR1, SGCD, KANK3, AQP2, TMOD2, COL3A1,
NAG18, PDE12, XCR1, HMGN5, MAPK11, ADAM22, IL33R, PCDH11Y, ULBP1, HS6ST1, AVPR1A, PPIA, EPS8L3, ZNF235, HCG9, SPAM1, KIAA1654, INSL6, NUP107, CROCCP3, GPR3, HTR4, CHKA, TBX6, NPVF,
RASA3, EXOSC4, LRRC3, DNAJC4, RPLP1, QTMAN, NCR1, AANAT, FKBP6, POLH, NYX, SLC26A1, OSBPL7, WAC, CNGB3, LOC100130741, ZSCAN12, DTNB, PMS2P4, KIR2DS1, MARCHF5, CES1P1, H2BC10, AZGP1P1, BTNL2,
SRSF11, OR7C1, CDHR2, TEX12, RYR2, HR44, TNR, MC2R, NT5M, VN1R1, KRIT1, CHMP1B, NCR2, CLDN18, DLGAP1, XBP1, HR, FAM224A, TSSK1B, CRYBA1, GPR157, ALX3, CTAG2, KDM5B, ATP8B3,
PTK2B, PRPS1L1, RRAGB, H2AC15, SLIT3, SSTR3, TAS2R3, COX10, HIF3A, TACR1, CDK20, AFF3, LLPH, PPP1R2C, CXCL2, ZPR1P1, SYF2, PRKCE, APBB2, IRF4, VPS53, RAD52, ZNF79, MTRF1L, BMP8A,
HCRTR1, AP4M1, DRICH1, NKRF, HES2, MED31, PLA2G2F, SLC5A4, FSCN2, NFKB2, POM121L9P, PCDHGA8, RPS16, REM1, IBA57, PRKN, LOC57399, MTMR7, ATP4A, FOXD2, CMA1, SHH, IFNA6, SCN11A, PRDM16,
DOC2A, SOX3, NPHP1, UNC5C, PTGER1, DHX16, GOLGA6A, NPY2R, RPL9, CIB2, IFNA2, TBKBP1, MOS, C8ORF60, CABP1, HBP1, SH2D3C, TACR2, H2AC4, LOC100507164, KCNJ6, NECTIN1, TSPY1, PTCH2, POU3F1,
PHF24, SEZ6L, CCDC40, RNF114, SFRP5, LOC51145, CORT, SPACA9, NOVA1, TTLL3, MAPK8, RORB, KIF25, NR4A1, RGS12, PCYT1B, ZNF550, LENEP, ADAM5, CNTN6, IPO8, SEMA6B, ERC2-IT1, BRSK2, CTAGE11P,
PDCD1LG2, RGS6, VGF, LMBR1L, LOC646934, EDA, INPP4A, OR1F2P, NOX3, VENTXP1, MTMR10, BTG4, SEC31B, PICK1, MILR1, RBMY2FP, PDE6H, POU3F3, IL18RAP, HEXA-AS1, KDM6B, TTLL5, ECM2, CABP2, TSC22D3,
PKD1L1-AS1, PDE7B, RUNX2, KIF25-AS1, DUX4L8, SIRT5, TEX13A, PTGIR, PVT1, H2BC11, TCP10L3, MSI1, POLR2A, AGAP2, ANKS1B, ACVRL1, ETS1, ATXN3, GJA8, TP53I11, SLC25A42, TAAR5, CHRNB4, CCT8L2, RBM48,
SLC6A2, SLIT1, FAM182B, ADRA1A, KCNG1, OR10J1, WDR48, NDOR1, ALDOAP2, MINK1, JAK3, KCNA4, LPAL2, RCC1, RAB6B, CA5B, CREB1, LOC647070, NADSYN1, MIP, ONECUT1, RBPJL, PCDHGA1, ANKMY1, P2RX3,
OR1E1, PAPPA2, MBL1P, ZNF787, P2RX2, ASMT, TUT1, NEUROG3, DDR1-DT, UBE3A, GIP, CADM4, PDX1, YME1L1, RFX3, CYP2C18, HOXA6, PPM1A, APOL5, SCIN, GTF3C5, TLE6, OMP, CDK5R1, KISS1

Down-regulated or lower (300):
UBE2D4, OSBPL10, GYPB, RPL12, MANBA, TSPAN9, OGG1, LPP, DHTKD1, RNF128, EFNA4, MON2, RPS2, NCS1, SRRD, TRAP1, RPS27A, ECE2, TGFBR1, SLC7A5, PTPRJ, HDAC3, RAB35, RTL8C, RNF31,
GDF15, CRACDL, PSMD2, PPP3CB, SS18L2, PIGQ, ENDOU, ATP11A, FKBP15, STRN3, MSRB1, PPP2R3C, INTS7, ERCC6L, TTC23, WDTC1, KDELR2, RNF141, DIAPH3, KDM4D, SAMD4A, KIAA0930, BMP2K, SLC25A14, TPRA1,
POMGNT1, BACH1, DDI2, NT5DC3, RPS13, MICU1, ANKRD40, PDLIM7, KRT23, SLC25A23, TPT1, EXTL3, AP2M1, UNC119, EIF3F, ATAD3A, PHLPP2, SCLY, RAD54L2, ATP6V0A1, RPS20, RITA1, RPUSD2, ATP13A2, NENF,
RANBP10, PSMD1, ASIC4, VPS9D1, KRT32, EDAR, CKAP4, PRKAR2A, YIF1B, MAST2, PCYT1A, RMND5B, LINC01711, EIF2D, CNOT9, HNF1A, SPTA1, RPL13P5, APBB1, KIN, ZNF142, MTMR14, E2F4, STK3, SPHK2,
CHST10, H2BC15, SEMA4F, NF2, NDUFA1, ACO1, TMA7, NSL1, DDX19A, LAMP2, SIAH2, PLOD3, TOP3B, ILK, PEG10, TMED10, STK25, PKP4, IKBKE, FBXO41, PYCR1, REST, ADCY8, TBC1D10B, HTR1D,
PSEN2, OR7E24, CCDC82, PAK2, RNF40, HFE, IKZF2, VAT1, NDUFAF5, DIS3, PSME3IP1, DPY19L1, RHBDL1, FAAP100, GNG10, PSMB6, GPN3, ZNF174, NKIRAS2, ZNF688, TBC1D22A, JPH2, GPR39, PHF2, CLBA1,
COX11, TPM1, TGM3, BCL2L14, RPL31, LRFN3, BTRC, DUSP13B, APAF1, ZCCHC14, GUCA1B, HAUS5, ALKBH4, ARMC8, DOK3, USP21, STRN, MRPS16, EPS8L2, TLCD3A, SENP5, DNAJC11, DAG1, ETFB, DPF3,
CETP, MNX1, GGCX, DBNDD1, SEC14L4, SPTB, PRPF39, CLOCK, GMPPB, DPYSL2, MAP4, PSME1, TUSC2, PCMT1, ARK2N, NACC2, RPL29, DNPEP, SSH3, DLG1, RPS29, OVGP1, HTR7P1, OXSM, UCP1,
GPD2, CDH15, HDAC6, DLL3, TRAF3IP2, RETREG2, EMC1, GSTCD, SMARCAL1, LINC02249, FKTN, RPS6, SLC19A4P, PIGN, CHAF1B, PPP1R7, SLC22A6, GIT2, ETV2, RBP3, RAB3GAP2, DELE1, COX4I1, BTF3, ATP5MG,
GTF2F2, MYO7B, PRR34, ARHGEF10, ASPSCR1, GPR31, MAP3K13, OPA1, USH2A, SLC39A1, CACNG1, HPS6, FLJ20712, SCN4A, BCL7C, CAPZB, CDC27, WASHC5, DNAJC16, BORCS6, ELK4, PRDM11, CRYGC, UTP14A, TMEM50A,
TUBA1B, GRM8, SYNGR3, MTMR8, HIVEP3, SSTR5, FRMD8, EIF4A1, KCNJ14, HIF1AN, ATP13A3, CAPN1, OXA1L, RBBP9, TTC27, GUCY1A2, PRPS1, PGAM1, ATXN2L, TADA3, SERGEF, ABCD4, NAA80, UAP1L1, RPL7,
IDH1, PRDX6, HMGXB3, PRRC1, SPEG, ARHGAP45, NCKIPSD, POP1, ST3GAL2, HIPK3, CNPY4, ACSL6, SLC25A17, FGF3, ALS2CL, SFMBT1, MGAT2, VPS4A, SMIM2, WDFY3, MAP4K2, CLDN6, RPL14, CREG1, TSC22D2
